Organism: Homo sapiens
Source: Harmonizome dataset Carcinogenome Chemical Perturbation Carcinogenicity Signatures
Set type: small molecule perturbation
Association: gene-small molecule perturbation associations by differential expression of gene following small molecule perturbation
Measurement: gene expression by L1000 assay

Increased expression (34):
- MAMLD1 (mastermind like domain containing 1)
- DYRK3 (dual specificity tyrosine phosphorylation regulated kinase 3)
- ADO (2-aminoethanethiol dioxygenase)
- CNRIP1 (cannabinoid receptor interacting protein 1)
- TSEN2 (tRNA splicing endonuclease subunit 2)
- WNT2 (Wnt family member 2)
- MAST2 (microtubule associated serine/threonine kinase 2)
- ZNF589 (zinc finger protein 589)
- ZNF586 (zinc finger protein 586)
- ZNF276 (zinc finger protein 276)
- NISCH (nischarin)
- CA14 (carbonic anhydrase 14)
- FBLN5 (fibulin 5)
- LONRF3 (LON peptidase N-terminal domain and ring finger 3)
- ZNF85 (zinc finger protein 85)
- OCA2 (OCA2 melanosomal transmembrane protein)
- MTHFSD (methenyltetrahydrofolate synthetase domain containing)
- GOLGA6L9 (golgin A6 family like 9)
- KLHDC8A (kelch domain containing 8A)
- RLF (RLF zinc finger)
- FAU (FAU ubiquitin like and ribosomal protein S30 fusion)
- SOX10 (SRY-box transcription factor 10)
- ENOSF1 (enolase superfamily member 1)
- TRIM24 (tripartite motif containing 24)
- ABCC5 (ATP binding cassette subfamily C member 5)
- CPLANE1 (ciliogenesis and planar polarity effector complex subunit 1)
- ZKSCAN3 (zinc finger with KRAB and SCAN domains 3)
- ACTR1B (actin related protein 1B)
- DIP2C (DIP2 acetate--CoA ligase C (putative))
- PIK3C3 (phosphatidylinositol 3-kinase catalytic subunit type 3)
- CATSPER2 (cation channel sperm associated 2)
- TMEM187 (transmembrane protein 187)
- FOXL2 (forkhead box L2)
- ZNF778 (zinc finger protein 778)

Decreased expression (14):
- DNAJA3 (DnaJ heat shock protein family (Hsp40) member A3)
- MSMO1 (methylsterol monooxygenase 1)
- ENOPH1 (enolase-phosphatase 1)
- HSPA4 (heat shock protein family A (Hsp70) member 4)
- ELAC2 (elaC ribonuclease Z 2)
- HMGCS1 (3-hydroxy-3-methylglutaryl-CoA synthase 1)
- STXBP2 (syntaxin binding protein 2)
- CANT1 (calcium activated nucleotidase 1)
- MAP4K4 (mitogen-activated protein kinase kinase kinase kinase 4)
- G3BP1 (G3BP stress granule assembly factor 1)
- PLVAP (plasmalemma vesicle associated protein)
- PFN1 (profilin 1)
- SQSTM1 (sequestosome 1)
- MSRA (methionine sulfoxide reductase A)

Gene set: CRCGN015_MCF10A.WT.HP_24H:O18
5-nitroacenaphthene 10.93 um perturbation at 24 h in MCF10A.WT.HP (Carcinogenome)
